CPC006 A375 24H-sid 26681509-88.8
Homo sapiens, Enrichr library LINCS L1000 Chem Pert

Set type: genes differentially expressed after treatment with a drug or compound
Resource: https://clue.io/

Up-regulated or higher (64):
SPATA6, CRTAP, ACTL7A, ANP32A, CDHR1, CCND1, PTK2B, IGHM, AMZ2, CCL25, ARID5B, ALDH7A1, ABR, PLS1, P4HA2, PKP3, DCAF10, H2BC8, RPL28, CPD, ASRGL1, SMNDC1, OSER1, ERLIN1, KLF3-AS1,
EPN2, POLD4, ANGPT2, ATP11B, ESR1, ADCY2, UBQLN2, ACSF2, ADD3, MNAT1, CALU, CCDC144A, RPA2, SYNGR3, TCP11L1, THAP11, PLCE1, DNAJB4, COLGALT2, HSD17B11, HADH, PRKAG2, TPM1, ASGR2, FSCN1,
GDI2, ADAMTS7, CTBP2, KCNK5, C2CD5, CEP76, ELK4, FBXO9, PAX4, FRS3, IPO9, IL16, DSP, CBLL1

Down-regulated or lower (69):
CDH18 DLX4 CAPRIN2 ARHGAP25 BBLN COCH CABP1 DYRK1B PEBP1 RADX GINS2 IGF1R SLC37A4 EGFR KIFBP BCAT1 PTPRC TMEM109 DHRS7B DLD CCZ1 PIGB NALF2 APPBP2 RPN1
CLN3 AP1S2 GULP1 DPF2 ABCG1 EBP AKR1C1 OXCT1 YME1L1 CHRNA4 ACTB CCNC ERG GFI1B GATA3 ART3 DUSP3 DYNLL1 CCL22 TMEM97 CACNG1 CALCRL KCNA6 CCDC33 CCDC40
PGM1 GMNN ANK1 SHC1 MFNG AURKA COPE ABHD5 BABAM2 CES3 SUGCT TIMM17B STAT5B CAPNS1 LRRC41 TOR1A ACRV1 FLJ11292 AP1S1
